# BRD-K49010888_-666_A375_6.0_h_10.0_um

Organism: Homo sapiens
Source: Harmonizome dataset LINCS L1000 CMAP Signatures of Differentially Expressed Genes for Small Molecules
Set type: small molecule perturbation
Association: gene-small molecule associations by differential expression of gene following small molecule perturbation
Measurement: gene expression by L1000 assay

Increased expression (53):
1060P11.3, ABCC3, ABLIM1, AKR1C1, AKR1C2, AKR1C3, ANXA1, ANXA4, CD55, CPS1, CX3CR1, CXADR, DSP, DSTN, DYRK3, ECM1, FADS1, HMOX1, HOPX, IER3, IGFBP5, IGFBP7, IRS2, KRT18, KRT7,
KRT8, KYNU, LGALS1, LIMCH1, MGP, MSLN, MTMR11, NEAT1, NEDD9, NUPR1, PLCB3, PNKP, PPP3CA, PTP4A1, RAB2A, RAMP1, RGS2, RGS5, S100A4, SERPINE2, SFN, SLC1A1, SLC7A11, SMAD3, SPINK2,
SPRED2, TBL1XR1, VNN1

Decreased expression (20):
AK4, CBLB, CCNE2, CHD7, CITED2, CXCL13, EGFR, FABP5, GOLGA8A, HES1, LTF, MEIS2, MT1X, NOP16, PAFAH1B1, POU2AF1, RRS1, SFRP1, SUPV3L1, ZNF107
